Organism: Homo sapiens
Source: Enrichr library LINCS L1000 Chem Pert
Set type: genes differentially expressed after treatment with a drug or compound
Resource: https://clue.io/

Up-regulated or higher (31):
- OCM2 (oncomodulin 2)
- FAM234B (family with sequence similarity 234 member B)
- MBNL1 (muscleblind like splicing regulator 1)
- BBS10 (Bardet-Biedl syndrome 10)
- CPSF7 (cleavage and polyadenylation specific factor 7)
- ATXN2 (ataxin 2)
- CCL8 (C-C motif chemokine ligand 8)
- ABCA5 (ATP binding cassette subfamily A member 5)
- NR0B2 (nuclear receptor subfamily 0 group B member 2)
- KCND3 (potassium voltage-gated channel subfamily D member 3)
- NPEPL1 (aminopeptidase like 1)
- CLDN14 (claudin 14)
- HMBS (hydroxymethylbilane synthase)
- CAMLG (calcium modulating ligand)
- FAM149B1 (family with sequence similarity 149 member B1)
- CDK10 (cyclin dependent kinase 10)
- GNAT1 (G protein subunit alpha transducin 1)
- AMZ2 (archaelysin family metallopeptidase 2)
- CUL9 (cullin 9)
- PNKP (polynucleotide kinase 3'-phosphatase)
- DPT (dermatopontin)
- OGFOD3 (2-oxoglutarate and iron dependent oxygenase domain containing 3)
- ABCC8 (ATP binding cassette subfamily C member 8)
- COPZ1 (coat protein complex I subunit zeta 1)
- CCL19 (C-C motif chemokine ligand 19)
- RETREG2 (reticulophagy regulator family member 2)
- ATP6V0E1 (ATPase H+ transporting V0 subunit e1)
- CHCHD7 (coiled-coil-helix-coiled-coil-helix domain containing 7)
- NR0B1 (nuclear receptor subfamily 0 group B member 1)
- NOP14-AS1 (NOP14 antisense RNA 1)
- ZNF821 (zinc finger protein 821)

Down-regulated or lower (51):
- B4GALT1 (beta-1,4-galactosyltransferase 1)
- ALDH3A2 (aldehyde dehydrogenase 3 family member A2)
- ZNF512B (zinc finger protein 512B)
- COPS8 (COP9 signalosome subunit 8)
- B4GALT7 (beta-1,4-galactosyltransferase 7)
- CALU (calumenin)
- FOSL1 (FOS like 1, AP-1 transcription factor subunit)
- STAT5B (signal transducer and activator of transcription 5B)
- ACRV1 (acrosomal vesicle protein 1)
- CLEC1B (C-type lectin domain family 1 member B)
- HOXB8 (homeobox B8)
- EMC7 (ER membrane protein complex subunit 7)
- HOXA10 (homeobox A10)
- NALF2 (NALCN channel auxiliary factor 2)
- ITGB4 (integrin subunit beta 4)
- BEX4 (brain expressed X-linked 4)
- JPT2 (Jupiter microtubule associated homolog 2)
- APEH (acylaminoacyl-peptide hydrolase)
- DPM2 (dolichyl-phosphate mannosyltransferase subunit 2, regulatory)
- DDX31 (DEAD-box helicase 31)
- CFAP410 (cilia and flagella associated protein 410)
- CERS4 (ceramide synthase 4)
- DPYD (dihydropyrimidine dehydrogenase)
- ITGB3BP (integrin subunit beta 3 binding protein)
- CASP1 (caspase 1)
- TALDO1 (transaldolase 1)
- CLSTN1 (calsyntenin 1)
- TGFB2 (transforming growth factor beta 2)
- CNNM3 (cyclin and CBS domain divalent metal cation transport mediator 3)
- ALDH9A1 (aldehyde dehydrogenase 9 family member A1)
- MAB21L1 (mab-21 like 1)
- NR2E3 (nuclear receptor subfamily 2 group E member 3)
- TANC2 (tetratricopeptide repeat, ankyrin repeat and coiled-coil containing 2)
- MVP (major vault protein)
- NTRK2 (neurotrophic receptor tyrosine kinase 2)
- SKIC2 (SKI2 subunit of superkiller complex)
- ITGA8 (integrin subunit alpha 8)
- AOX1 (aldehyde oxidase 1)
- CYB5B (cytochrome b5 type B)
- COPS7B (COP9 signalosome subunit 7B)
- CD3E (CD3 epsilon subunit of T-cell receptor complex)
- IFT81 (intraflagellar transport 81)
- NOX4 (NADPH oxidase 4)
- PSG6 (pregnancy specific beta-1-glycoprotein 6)
- ADAM3A (ADAM metallopeptidase domain 3A (pseudogene))
- ALDOA (aldolase, fructose-bisphosphate A)
- AREG (amphiregulin)
- CLN5 (CLN5 lysosomal BMP synthase)
- PVR (PVR cell adhesion molecule)
- ALMS1 (ALMS1 centrosome and basal body associated protein)
- PRKCI (protein kinase C iota)

Gene set: CPC017 PHH 24H-ici-185,282-10.0
